Gene set: Genes Down-Regulated In Expression In PC12 Cells With AR112Q Upon Ligand Stimulation GSE50383
Species: Mus musculus
Database: Enrichr library HDSigDB Mouse 2021
Study: GSE50383
Set type: gene signatures collected for Huntington's disease research
Resource: https://www.hdinhd.org/

Genes (19):
Adora2a Ano6 Bok C2cd4a Cbll1 Clmn Dgkh Frrs1 Gcgr Hand2 Hey1 Kcnn3 Meis1 Mest Nppc Nyap2 Pde3a Rad51 Rhob
